Organism: Homo sapiens
Source: Enrichr library Sciplex Drug Perturbation Signatures 2025
Set type: genes differentially expressed after treatment with a drug or compound
Resource: https://jaspar.elixir.no/

Up-regulated or higher (500):
ABL1, ABL2, ACBD6, ACLY, ACSS2, ACTN4, ADD2, ADGRL1, ADPGK, AFG2A, AGAP1, AGAP3, AGK, AGL, AGO3, AHDC1, AHI1, AIG1, AK3, AMBRA1, AMFR, ANAPC16, ANK1, ANKMY2, ANKRD13C,
ANXA11, AP1B1, APAF1, ARFGEF1, ARHGAP11B, ARHGEF11, ARRB1, ASPH, ASXL1, ATG5, ATP5MC3, ATP6V0A1, ATRX, AUP1, BCR, BICD1, BLTP1, BMP2K, BPTF, BRAF, BRIP1, BRWD1, BUB1, CALU, CAMKK2,
CAMSAP2, CAND1, CANT1, CARS1, CASTOR2, CBFA2T2, CBFB, CBR4, CCDC88A, CCNF, CCT5, CD59, CD69, CDC27, CDC42SE1, CDH12, CDK5RAP2, CDK6, CELF1, CENPO, CEP128, CEP162, CEP83, CHAF1A, CHD1,
CHD6, CLNS1A, CMC4, CNOT4, COG5, CPEB3, CPEB4, CPSF4, CRADD, CRTAC1, CTSD, CUL3, CUX1, DCTN5, DESI2, DIAPH1, DIAPH3, DIP2B, DMWD, DNAJC1, DNAJC21, DNM2, DOCK11, DRAM2, DSCAM,
EDEM3, EIF2AK3, EIF4E, ELAPOR2, ELOF1, EMC3, EMSY, EPB41L5, EPN2, ERC1, ERC2, EVI5, EXOC2, EXOC6, EXTL3, EZH2, FAF2, FAM13A, FAM178B, FAM222B, FASN, FBXL13, FBXL20, FBXL5, FBXO11,
FBXO17, FBXO28, FBXO7, FBXO9, FDPS, FUT8, FXYD5, G3BP2, GALE, GALK2, GALNT2, GALNT5, GAPVD1, GATAD2A, GCLC, GFPT1, GLCCI1, GLE1, GLO1, GNB1, GNGT1, GOLGA2, GOLGA4, GOLM2, GPBP1L1,
GPC6, GRAMD1A, GSK3B, GSR, GSTO1, GTSE1, H2AX, HBE1, HDAC1, HDAC8, HEATR5B, HECW2, HERC4, HIC2, HIPK3, HMBOX1, HMGCS1, HOOK3, HP1BP3, HS2ST1, HS3ST3A1, HSDL2, HUWE1, HYCC1, IARS1,
IGF2BP1, IGF2BP3, IKBKB, IL16, IL23R, IMMP1L, INTS7, INVS, IPO9, IQCB1, ITFG1, ITGAV, JMJD1C, KDM4B, KDM4C, KIAA1328, KIAA1958, KIF11, KIF13A, KIF18A, KIF1B, KIF2A, KLHL5, KMT2A, KMT2E,
KNL1, KPNA3, KPNA6, LAMB1, LGALS8, LMAN1, LMBR1, LRBA, LRCH3, LRP10, LRPPRC, LRRC47, LRRC61, LRRC8B, LSR, LYN, MACC1, MACROD1, MAD1L1, MAGI3, MAN1A1, MAN2A1, MAP2K1, MAP4, MAP4K3,
MAP4K5, MAPK6, MAPKAPK2, MARCHF3, MARCHF7, MATR3, MBD4, MBNL1, MBNL2, MBOAT2, MCPH1, MCTS1, MED13, MED13L, MEF2A, METTL15, METTL2B, MIA3, MICAL3, MICU1, MMAB, MNAT1, MNT, MOB3B, MORC3,
MPZL1, MRTFB, MTDH, MTERF1, NANS, NAV1, NBAS, NCKAP1, NCOR1, NEK7, NFATC3, NIBAN1, NLRP1, NOL9, NOSIP, NPLOC4, NPM1, NR1H2, NR6A1, NRF1, NSMAF, NUDCD3, NUMBL, NUP153, NUP205,
NUP58, NUP62, OGDH, OGT, OLA1, OSBPL3, OTUD7B, OXSR1, P2RX1, PACS1, PAFAH1B2, PARD3, PARD3B, PCDHB16, PCMT1, PDLIM5, PDSS2, PEX14, PFKFB4, PHTF1, PI4KA, PIAS1, PIBF1, PIK3CB, PKM,
PMM2, PNKD, POFUT3, POLDIP3, POLR3H, POM121C, PPARA, PPARGC1B, PPIP5K2, PPP1R12A, PPP1R12B, PPP1R13L, PPP2R5A, PPP6R1, PRDX1, PRELID2, PRIM2, PRKX, PRRC2C, PSMB7, PSMC2, PSME4, PTGES3, PTPN1, PYURF,
QPRT, QRICH1, RAB10, RAB7A, RABGAP1L, RAI14, RANBP9, RAP1A, RAPGEF2, RB1, RBBP6, RBFOX2, RBM10, RBM20, RBM41, RBMX, RBPJ, RCC1, RCOR1, RELCH, RERE, RETREG3, RFX3, RHOBTB3, RLF,
RNASE3, RNASEH1, RNF115, RNF149, RNF213, RNF26, RNPS1, ROCK1, RPAP3, RPL18, RPL37, RPL8, RPS17, RPS21, RPS27A, RPS6KB1, RPTOR, RREB1, RSF1, RSKR, RTN4, SAE1, SAMD8, SAMSN1, SAR1B,
SATB2, SCAF4, SCN9A, SDAD1, SELENOI, SESN1, SETD5, SFMBT2, SGCG, SIK3, SIPA1L3, SKIL, SLC11A2, SLC12A2, SLC25A13, SLC27A4, SLC2A1, SLC2A13, SLC30A6, SLC30A9, SLC35D1, SLC37A3, SLC39A14, SLC44A5, SLC6A8,
SLCO2B1, SMAD5, SMAD6, SMARCA2, SMARCC1, SMC5, SMURF1, SMYD3, SNX6, SORT1, SPATS2, SPG7, SPIRE1, SPOP, SPPL3, SREBF2, SRPK1, SRSF11, STAM, STAU1, STIL, STRBP, STX12, SUGP2, SYNRG,
TAF3, TANGO2, TAOK3, TARBP1, TASOR2, TBC1D14, TBC1D5, TBCA, TBL1XR1, TCN1, TFRC, TLK1, TMCO1, TMEM131, TMEM263, TMEM63B, TNFRSF10A, TNFRSF1B, TNIK, TNRC6B, TOP1, TOP6BL, TRAP1, TRIM27, TRIM37,
TRIP12, TRPC1, TSC1, TTBK2, TUSC3, UBAC1, UBE2H, UBE2J2, UBE2R2, UBE3C, UBE4B, UBR3, UBR4, UBXN4, UFD1, UNC13D, UPF2, USP22, USP24, USP25, USP32, USP33, USP34, USP48, USP53,
VDAC3, VEZT, VKORC1L1, VSTM4, WDPCP, WDR12, WDR43, WDR44, WDR82, WRN, XPO5, XPO7, XRN1, YTHDF3, YWHAG, ZER1, ZFPM1, ZMYM4, ZNF254, ZNF274, ZNF609, ZNF655, ZNF804B, ZNFX1, ZSCAN12

Down-regulated or lower (497):
AARS1, AATF, ABHD2, ABHD5, ABI1, ACACA, ACBD3, ACIN1, ACSM3, ADAM17, ADGRE2, ADGRV1, AGPAT5, ALDH1A2, ANAPC4, ANGPT1, ANKRD11, ANKRD28, ANXA2, ARHGAP21, ARHGAP6, ARID2, ARIH2, ARL5A, ASF1B,
ASH1L, ATAD5, ATF5, ATP1B3, ATP2C1, ATXN2, AUH, AVL9, BACH2, BAZ1A, BBX, BCKDHB, BCL2L1, BCOR, BLM, BLTP2, BRCA1, BRCA2, BSG, BUD23, CAB39, CADM2, CALR, CANX, CAPNS1,
CARD11, CCND3, CCT4, CD164, CD2AP, CDC14A, CDCP1, CDK12, CEP192, CERS6, CFH, CHCHD3, CHKA, CISD1, CLCN3, CLIC1, CLYBL, CMC1, CMTM6, CNOT1, CNOT10, CNTRL, CORO1B, CPED1, CTDSPL,
CYRIB, CYTH3, DAPK1, DCAF1, DCAF16, DCAKD, DCHS2, DCTN2, DCUN1D4, DDX46, DDX56, DENND5A, DHCR24, DHCR7, DHX15, DHX9, DKC1, DLG1, DMTF1, DMXL1, DNA2, DNAJC7, DNM1L, DOCK8, DRC8,
DSG2, DYNC1H1, DYRK1A, EFR3A, EIF2S3, EIF3H, EIF3I, EIF4EBP1, EIF4EBP2, EIF4G3, ELOVL5, ELOVL6, ENOX2, EPC1, EPHB6, EPM2AIP1, EPRS1, ERP44, ESCO1, ESF1, ESYT1, ETF1, EVL, EXOC1, EXOC4,
FAF1, FBXW11, FLNA, FLVCR1, FN1, FNBP4, FNDC3B, FOXK1, GAB2, GAPDH, GART, GBE1, GFOD1, GLYR1, GNAS, GOLGB1, GPATCH8, GPCPD1, GRAP2, GRIN2D, GTF3C5, H2BC8, HACD3, HBG2, HBS1L,
HECTD4, HERC1, HIBADH, HIP1, HLCS, HM13, HNRNPD, HNRNPM, HNRNPU, HNRNPUL1, HSP90AB1, HSP90B1, HSPA4, HSPA5, HSPD1, ICA1, ICE2, INSIG1, IQGAP2, ITGA2B, ITGB3BP, ITPR1, JAK1, JPT1, KAT6A,
KAT6B, KDM5A, KDM5B, KHSRP, KIAA0319L, KIAA1586, KIF21A, KIF4A, KLHDC10, KLHDC4, KLHL18, KMT2C, KMT5B, KPNA2, KPNB1, KRT18, LARP1, LARP4, LARP4B, LEPROT, LIMS1, LMNB1, LRIF1, LTBP1, MACF1,
MADD, MAML2, MAP2K5, MAP3K7, MAPK14, MAPK8, MARCHF6, MARK3, MBD5, MCCC1, MCM4, MCU, MED15, MEIOB, MEIS2, MGA, MIB1, MICAL2, MICU2, MINDY2, MKI67, MKNK2, MOB1B, MPHOSPH9, MRPS18B,
MSN, MTF2, MTPN, MUSK, MVD, MYB, MYO1D, MYO9B, NASP, NCAPG2, NCOA1, NCOA2, NCOA6, NCR3LG1, NDC1, NDUFB9, NDUFS4, NDUFS6, NEMP1, NFYC, NIPSNAP2, NMT1, NOL8, NPAT, NR3C1,
NRDC, NUCB1, OPA3, OS9, OSBP, OSBPL8, P4HB, PABPC1, PARK7, PAXBP1, PBRM1, PCM1, PCNX4, PCSK6, PDE3B, PDE7A, PDIA3, PHACTR4, PHF19, PHGDH, PHKB, PHLPP1, PI4KB, PICALM, PIP4K2A,
PITPNB, PKIB, PKP4, PLCL1, PLEKHA5, PLEKHB2, POLR2A, POTEF, PPHLN1, PPIL2, PPM1F, PPP1CA, PPP1R9B, PPP4R1, PPP6R2, PRAME, PRKCA, PRKCSH, PRMT3, PRPF38B, PSME3IP1, PTH2R, PTP4A2, QSOX1, R3HDM2,
RAB11FIP1, RAB28, RAB3GAP2, RAD18, RAD21, RANBP10, RANBP3, RARS1, RBBP4, RBL1, RBM14-RBM4, RBM26, RBM39, RBM6, RELN, REPS1, REST, REV3L, RHAG, RHBDD1, RHD, RHEB, RHOA, RHOT1, RICTOR,
RNF10, RNF157, RNF216, RORA, RPL11, RPL15, RPL19, RPL22, RPL28, RPL30, RPL6, RPN2, RPS16, RPS18, RPS19, RPS2, RPS3, RPS5, RPS8, RPSA, RSL1D1, RTF1, RUNX1, SACK1A, SAFB,
SAMD4A, SBF2, SCAF8, SCAMP2, SCAND3, SCD, SCFD1, SCMH1, SEH1L, SEPTIN11, SEPTIN6, SERP1, SET, SETD2, SETDB1, SFPQ, SFSWAP, SFTPA2, SGMS1, SH3D19, SHTN1, SIK2, SIL1, SIPA1L1, SLA2,
SLAIN2, SLC25A2, SLC25A21, SLC25A25, SLC29A2, SLC2A3, SLC35D4, SLC35E2B, SLC38A1, SLC39A3, SLC7A11, SLK, SLMAP, SMARCAD1, SMC1A, SMG1, SNX8, SORCS1, SOS1, SPATA17, SPG11, SPIDR, SPRED2, SQLE, SRGAP2C,
SRPK2, SRRM2, SSR3, SSR4, ST8SIA6, STAT3, STRN3, STXBP5, SUCLG2, SUMF2, SUSD6, SYMPK, TAF2, TAGLN2, TAOK1, TASP1, TAX1BP1, TCERG1, TCF12, TEAD1, TFCP2, TFG, TGFB1, TGFBR3, THADA,
THUMPD3, TIMELESS, TJP1, TLE5, TMBIM6, TMEM117, TMEM127, TMEM245, TMEM50A, TNFAIP8, TNKS, TOMM20, TOX4, TPI1, TPM3, TPR, TPX2, TRAK1, TRAPPC8, TRAPPC9, TRIM24, TRIM56, TRPM7, TSPAN14, TTC28,
TTC3, TUBB, UBE2E1, UBE2E3, UBE2G2, UBE2L3, UBL4A, UBN2, UBR1, UBR5, UIMC1, UQCRH, URB1, USP14, USP15, USP6NL, UVRAG, VCL, VWDE, WARS1, WDFY2, WDFY3, WDR33, WWOX, XKR3,
XPOT, XRCC2, YEATS2, YES1, YME1L1, YTHDC1, ZBTB20, ZC3HC1, ZCCHC10, ZDHHC20, ZDHHC3, ZFAND3, ZFPM2, ZKSCAN1, ZMYM1, ZNF292, ZNF367, ZNF496, ZNF789, ZNF83, ZSCAN5A, ZSWIM6

Gene set: K562 SORAFENIB TOSYLATE 10NM 24H
